CRCGN017_MCF10A.WT.HP_24H:F23
Homo sapiens, Harmonizome dataset Carcinogenome Chemical Perturbation Carcinogenicity Signatures

methotrexate 33.12 um perturbation at 24 h in MCF10A.WT.HP (Carcinogenome)

Set type: small molecule perturbation
Association: gene-small molecule perturbation associations by differential expression of gene following small molecule perturbation
Measurement: gene expression by L1000 assay

Increased expression (85):
ST6GALNAC2, RGS2, PLSCR1, AGL, DDB2, CDPF1, HBB, INPP4B, INPP1, PECR, FDXR, LRP10, IER3, ACAA1, EDEM1, FHIP2B, NUCB2, EVL, LOXL1, IRF7, EPHA2, DHRS2, STN1, LSR, MCM5,
CCND3, IGFLR1, GALE, JMJD7, CDC45, SKIC2, BAX, ASH2L, TYR, CNRIP1, KRT16, BGN, IFITM1, SLC2A6, SLC25A22, SLC46A3, FOS, RBKS, FOSB, CCS, CHMP6, COL18A1, PPP1R13L, ACADS, MGMT,
BIN2, CCP110, KRT6A, FCHSD2, DHX58, FASN, CDK5RAP3, KRT6B, POMGNT1, FGGY, LCAT, SUGCT, AEBP1, HBA1, CIDEB, PNKP, CYB5R3, DNAJB2, RAP1GAP, ETHE1, TRAPPC6A, IFI27, TAX1BP3, SFI1, SLC25A4,
CHKB, AMDHD2, TNFRSF14, TTLL1, SLC45A2, ITM2B, MTG1, MED15, IRF9, TBX19

Decreased expression (143):
- CDC20 (cell division cycle 20)
- PLK1 (polo like kinase 1)
- KIF20A (kinesin family member 20A)
- UBE2C (ubiquitin conjugating enzyme E2 C)
- EXOSC4 (exosome component 4)
- CCNB1 (cyclin B1)
- LBR (lamin B receptor)
- TOP2A (DNA topoisomerase II alpha)
- PSRC1 (proline and serine rich coiled-coil 1)
- HAT1 (histone acetyltransferase 1)
- AURKA (aurora kinase A)
- CCNB2 (cyclin B2)
- CIAPIN1 (cytokine induced apoptosis inhibitor 1)
- HMMR (hyaluronan mediated motility receptor)
- KIF4A (kinesin family member 4A)
- HEATR1 (HEAT repeat containing 1)
- SACM1L (SAC1 like phosphatidylinositide phosphatase)
- TSEN2 (tRNA splicing endonuclease subunit 2)
- KIF14 (kinesin family member 14)
- ASPM (assembly factor for spindle microtubules)
- CDC25B (cell division cycle 25B)
- ARID4B (AT-rich interaction domain 4B)
- NT5DC2 (5'-nucleotidase domain containing 2)
- NCAPD2 (non-SMC condensin I complex subunit D2)
- STXBP2 (syntaxin binding protein 2)
- NEK2 (NIMA related kinase 2)
- RBM12B (RNA binding motif protein 12B)
- DEPDC1 (DEP domain containing 1)
- CDCA8 (cell division cycle associated 8)
- CCNA2 (cyclin A2)
- TXNRD1 (thioredoxin reductase 1)
- RRS1 (regulator of ribosome synthesis 1)
- WASF3 (WASP family member 3)
- TMEM50A (transmembrane protein 50A)
- TPX2 (TPX2 microtubule nucleation factor)
- WDR3 (WD repeat domain 3)
- PSMB8 (proteasome 20S subunit beta 8)
- CENPA (centromere protein A)
- DLGAP5 (DLG associated protein 5)
- AGO2 (argonaute RISC catalytic component 2)
- CENPE (centromere protein E)
- MTERF3 (mitochondrial transcription termination factor 3)
- URB2 (URB2 ribosome biogenesis homolog)
- PHOSPHO2-KLHL23 (PHOSPHO2-KLHL23 readthrough)
- CUL4A (cullin 4A)
- TACC3 (transforming acidic coiled-coil containing protein 3)
- EMC8 (ER membrane protein complex subunit 8)
- CDC25C (cell division cycle 25C)
- BIRC5 (baculoviral IAP repeat containing 5)
- GARRE1 (granule associated Rac and RHOG effector 1)
- METTL13 (methyltransferase 13, eEF1A N-terminus and K55)
- UTP20 (UTP20 small subunit processome component)
- TAF4 (TATA-box binding protein associated factor 4)
- TLCD3A (TLC domain containing 3A)
- TROAP (trophinin associated protein)
- FASTKD1 (FASTK mitochondrial RNA regulator 1)
- PTTG1 (PTTG1 regulator of sister chromatid separation, securin)
- NOP16 (NOP16 nucleolar protein)
- DHX29 (DExH-box helicase 29)
- PCF11 (PCF11 cleavage and polyadenylation factor subunit)
- DNTTIP2 (deoxynucleotidyltransferase terminal interacting protein 2)
- KIF11 (kinesin family member 11)
- HJURP (Holliday junction recognition protein)
- INTS6 (integrator complex subunit 6)
- QTRT2 (queuine tRNA-ribosyltransferase accessory subunit 2)
- TASOR (transcription activation suppressor)
- NUSAP1 (nucleolar and spindle associated protein 1)
- HOXA5 (homeobox A5)
- TOMM34 (translocase of outer mitochondrial membrane 34)
- CDCA3 (cell division cycle associated 3)
- KIF18A (kinesin family member 18A)
- KPNA2 (karyopherin subunit alpha 2)
- ZNF250 (zinc finger protein 250)
- TRIM27 (tripartite motif containing 27)
- AK6 (adenylate kinase 6)
- SAFB (scaffold attachment factor B)
- CREG1 (cellular repressor of E1A stimulated genes 1)
- SSB (small RNA binding exonuclease protection factor La)
- MTHFSD (methenyltetrahydrofolate synthetase domain containing)
- KHDRBS3 (KH RNA binding domain containing, signal transduction associated 3)
- UTP3 (UTP3 small subunit processome component)
- FASTKD5 (FASTK mitochondrial RNA regulator 5)
- METTL8 (methyltransferase 8, tRNA N3-cytidine)
- ZNF143 (zinc finger protein 143)
- ECT2 (epithelial cell transforming 2)
- TCERG1 (transcription elongation regulator 1)
- CNOT1 (CCR4-NOT transcription complex subunit 1)
- MMP3 (matrix metallopeptidase 3)
- UBE2S (ubiquitin conjugating enzyme E2 S)
- SMARCC1 (SWI/SNF related BAF chromatin remodeling complex subunit C1)
- BORA (BORA aurora kinase A activator)
- FBXO28 (F-box protein 28)
- PIMREG (PICALM interacting mitotic regulator)
- BUB1 (BUB1 mitotic checkpoint serine/threonine kinase)
- NOLC1 (nucleolar and coiled-body phosphoprotein 1)
- NCOA6 (nuclear receptor coactivator 6)
- LARP4 (La ribonucleoprotein 4)
- MAT2A (methionine adenosyltransferase 2A)
- PARG (poly(ADP-ribose) glycohydrolase)
- MPZL1 (myelin protein zero like 1)
- CARM1 (coactivator associated arginine methyltransferase 1)
- TFDP1 (transcription factor Dp-1)
- CDKN3 (cyclin dependent kinase inhibitor 3)
- PPP1R10 (protein phosphatase 1 regulatory subunit 10)
- NVL (nuclear VCP like)
- HEATR3 (HEAT repeat containing 3)
- GNL3 (G protein nucleolar 3)
- ATF6 (activating transcription factor 6)
- CCDC169-SOHLH2 (CCDC169-SOHLH2 readthrough)
- DARS2 (aspartyl-tRNA synthetase 2, mitochondrial)
- CENPF (centromere protein F)
- CEP55 (centrosomal protein 55)
- MKI67 (marker of proliferation Ki-67)
- MSANTD2 (Myb/SANT DNA binding domain containing 2)
- AP1AR (adaptor related protein complex 1 associated regulatory protein)
- GRINA (glutamate ionotropic receptor NMDA type subunit associated protein 1)
- PSME3IP1 (proteasome activator subunit 3 interacting protein 1)
- ZNF623 (zinc finger protein 623)
- POGK (pogo transposable element derived with KRAB domain)
- SLC7A6 (solute carrier family 7 member 6)
- HOXA11 (homeobox A11)
- SPC25 (SPC25 component of NDC80 kinetochore complex)
- KIF15 (kinesin family member 15)
- SPDL1 (spindle apparatus coiled-coil protein 1)
- PUS1 (pseudouridine synthase 1)
- HOXA10 (homeobox A10)
- MRPL37 (mitochondrial ribosomal protein L37)
- CAB39 (calcium binding protein 39)
- PLAGL2 (PLAG1 like zinc finger 2)
- RACGAP1 (Rac GTPase activating protein 1)
- INSIG1 (insulin induced gene 1)
- MAP7D3 (MAP7 domain containing 3)
- GSPT1 (G1 to S phase transition 1)
- SLC25A12 (solute carrier family 25 member 12)
- BASP1 (brain abundant membrane attached signal protein 1)
- GTF2E1 (general transcription factor IIE subunit 1)
- DYNC1I2 (dynein cytoplasmic 1 intermediate chain 2)
- PRC1 (protein regulator of cytokinesis 1)
- OGFOD1 (2-oxoglutarate and iron dependent oxygenase domain containing 1)
- IDE (insulin degrading enzyme)
- PPP2R5A (protein phosphatase 2 regulatory subunit B'alpha)
- MAPRE1 (microtubule associated protein RP/EB family member 1)
- ZFC3H1 (zinc finger C3H1-type containing)
